Organism: Homo sapiens
Source: Harmonizome dataset Carcinogenome Chemical Perturbation Carcinogenicity Signatures
Set type: small molecule perturbation
Association: gene-small molecule perturbation associations by differential expression of gene following small molecule perturbation
Measurement: gene expression by L1000 assay

Increased expression (16):
RRS1, MAP7, UBQLN2, RPP38, MAMLD1, PLCB3, PRKCH, STK10, PRR15L, SCYL3, GNAI1, SORBS3, GPER1, MAD2L1, TGFBR2, MAPKAPK2

Decreased expression (24):
LDHD, GNAS, PLK1, PUF60, OXA1L, ZMIZ1, DNAJA3, SLC35F2, GDF15, MAPK13, ITGB1BP1, CCNB2, RXRG, TLCD3A, IGSF1, THEM6, PYCR3, TRPV5, ARID5B, PARP3, CALM2, MRPS33, SCNN1B, RCVRN

Gene list: CRCGN014_HEPG2_3H:B17
fd & c yellow no. 6 40.2 um perturbation at 3 h in HEPG2 (Carcinogenome)
